Organism: Homo sapiens
Source: CM4AI KOLF21J CRISPRi Gene Perturbation Atlas, Harmonizome

Up-regulated genes (230):
ABHD15, ACOT12, ACRBP, ADAM7, ADIRF, ADRA1B, AKAP11, ALOX5AP, AMER3, ANKRD53, ANKS4B, APOL6, ARX, ASAH2, ASCL5, B3GNT3, BEST2, BMP5, BMS1, C15orf62, C1orf116, C1QTNF1, C22orf42, C2orf76, C5orf22,
C8orf48, CA1, CACNA1F, CACNB3, CALCA, CALML6, CAPN11, CAPS, CARF, CASZ1, CCDC152, CCDC178, CCDC195, CD19, CD70, CDCA4, CHP2, CHTF8, CIBAR2, CIMIP7, CIROP, CLCNKB, CLNK, CMPK2, CNGB1,
COX8A, COX8C, CRACDL, CRYBA4, CSAG3, CSK, CTCFL, CTRC, CTRL, CXCR4, CYGB, CYP2F1, CYP3A4, CYP46A1, CYP4Z1, DCAF12L2, DGCR6, DLGAP4, DLGAP5, DNAH12, DNAH2, DNAI4, DNAJC12, DPRX, DQX1,
DYDC1, ELF4, ELOVL2, EPO, ERGIC1, FAM209B, FAM78A, FCRLB, FKBP2, FRMPD2, FYB1, GABRG1, GJB4, GLT1D1, GOLGA6L4, GPR37L1, GPR85, GRAPL, GRK7, H3C13, H3C14, H4C14, HEY1, HIGD1C, HOGA1,
HORMAD1, HORMAD2, HSD11B1, HTD2, ICAM1, IL11RA, IL1B, ILDR2, KCNA7, KCNH4, KCNJ15, KIAA0513, KLK3, KLK5, KRT78, LCTL, LEKR1, LGALS14, LGALS4, LGALS7B, LKAAEAR1, LMAN1, LMX1B, LOC124903372, LRAT,
LRRC10B, LRRC25, LRRC61, LRTM2, MAP2K2, MAP3K7CL, MISP3, MLLT3, MMP12, MNMIP1, MRC1, MYEOV, MYH1, MYH13, MYO3A, NANP, NAT2, NCCRP1, NEDD4L, NFAM1, NFE2, NHERF4, NIBAN3, NOL4, NPIPB7,
NPM2, NT5C1B, NUP153, NUTM2A, OR2AT4, OR5A1, OR9Q1, ORM2, OVGP1, PCDH12, PHKG1, PIK3R3, PKP3, PLCXD3, PLIN4, PNLIPRP2, PON1, POTEI, POU2F3, PPT1, PRODH2, PROP1, PRPH2, PSD4, PTGDS,
PTK6, PTP4A1, RAB9B, RARRES2, RASSF9, RFPL3, RIMBP2, ROPN1B, SERINC1, SERPINA11, SFTPB, SLC28A2, SLC46A2, SLC8A3, SLCO1C1, SNTN, SNX8, SORT1, SOWAHD, SPAG7, SPAM1, SPATA45, SPIRE2, SSMEM1, TAF4B,
TAF9B, TBX20, TBXA2R, TENT5D, TERB1, TEX46, TF, TGM2, THTPA, TMEM229A, TMEM61, TMPRSS11F, TNFSF13, TNFSF9, TPPP2, TRAM1L1, TRHR, TRIM72, TRPM1, TSLP, TSPAN16, TTLL10, TUBA4B, VAV1, VAX2,
XCR1, ZBTB12, ZFYVE1, ZNF282, ZNF728

Silenced gene: DGAT1
